CPC006 MDST8 6H-BRD-K86574132-48.0
Homo sapiens, Enrichr library LINCS L1000 Chem Pert

Set type: genes differentially expressed after treatment with a drug or compound
Resource: https://clue.io/

Up-regulated or higher (75):
AAK1 HSD17B12 MELK CSHL1 AKT3 FAM120A CACNA1I CRY2 CRTC3 FKBP1A PMAIP1 AVEN ATXN7L1 DPT AKR1C1 PPFIBP2 ACO2 CORO1A EDA FGA HMOX1 SOS2 SLC25A46 EP300 COX7B
AGK ATF2 APEX1 PTBP2 ADD3 DNTTIP2 RERGL CLN3 EIF4B TMEM161A LRPAP1 SYNE2 GDI2 FOXM1 ATP9A GINS3 PTK2B CTF1 RAB11FIP2 COL4A3 BABAM2 CLEC16A ART3 PDE4DIP GPRASP3
GAR1 AFF1 SOD2 LEPR TERF2IP PCM1 CASKIN2 ATP2C1 CD81 NPRL3 NTRK2 IDH2 HSPH1 STX1A PPIA SPINK2 C5 CYLD NFIB ANKRD12 BEX4 CDC14A BCL10 DDX19A PPWD1

Down-regulated or lower (72):
ABHD2 ADRA1A AFM ANO10 APOE ARID4B ASIC2 ASPH ATOX1 ATRX BBS4 BOP1 BRF2 C11orf71 CBFA2T2 CCDC40 CCDC59 CCHCR1 CCND2 COL6A1 COPS7B COPS8 CTAG2 CYP2A7 DECR1
DSG2 EPS8 ESR1 FOXG1 FRMPD1 FYN GABRG2 GFI1B GP2 HEBP1 HLF HLTF HTATSF1 IFT81 IL16 IL21R IREB2 ITCH KCND3 LMAN2L LOC440434 MAPKAPK5 NCK2 NCR1 NOTCH1
OPLAH OR10J1 PMP22 PPIL2 PRCP PRL RAD50 REX1BD TBC1D31 TMEM106C XBP1 ZNF783 ZNF787 ZNF79 ZNHIT2 ZNHIT3 ZNHIT6 ZSCAN12 ZSCAN16 ZWINT ZXDB ZXDC
